Gene set: Dlx3 Adhesion Cell Death GSE67713 1
Species: Homo sapiens
Database: Enrichr library RNAseq Automatic GEO Signatures Human
Study: GSE67713
Set type: genes differentially expressed between conditions of a GEO RNA-seq study

Up-regulated or higher (250):
ABCA3, ABCB1, ABLIM1, AC025335.1, AC096949.1, ACADSB, ACP3, ADGRL2, ADGRV1, AHCYL2, AKAP9, ANKRD20A2P, ANKRD20A3P, ANO8, ANOS1, ANTXR2, ANXA10, ARID3A, ATG2B, BEGAIN, BMP2, BMP2K, C10orf67, C12orf75, C2CD4A,
C3orf18, C6orf141, CA2, CAMK4, CASZ1, CBFA2T2, CBLN1, CCBE1, CCDC110, CCDC71L, CCDC85A, CCNA1, CCNYL1, CDH11, CDR2, CH17-296N19.1, CH25H, CLASP1, CNKSR3, CNTNAP3, CNTNAP3B, COL17A1, CPLANE1, CSRP2, CTC-554D6.1,
CTTNBP2, CXADR, CYP26A1, CYP39A1, DAPK1, DCBLD1, DCLK2, DLX3, DMTN, DNER, DOCK4, DOCK9, DPH1, DPP4, DSEL, DST, DZIP1L, ECT2L, EEIG2, EHD3, ELF5, ELL2, EMB, EML6, EOMES,
EPHA3, ERC1, ETV1, F2R, F2RL1, FBN1, FBN2, FERP1, FGB, FGF2, FGF5, FKBP5, FLG, FLG2, FREM2, FZD1, GDA, GFI1, GLI3, GLMN, GOLGA2P5, GOPC, GPAT3, GPR161, GPR37,
GREB1L, GRK3, GTPBP2, HAS3, HCG4P11, HEATR5A, HS3ST3B1, IL7R, ITGA2, KCNC4, KCNK1, KCNV1, KIAA0319, KIAA1958, KIF26A, KLF4, KLF5, KRT28, KRTAP3-1, LEF1, LHFPL6, LHX9, LNX1, LRRC20, LRRC8B,
LYPD1, MACO1, MAML3, MARCHF3, MBP, MCC, MDS2, MEF2C, MGAT4A, MICU1, MITF, MMP1, MMP16, MPC2, MSX2, MYB, MYO5A, MYPN, NEK10, NEXN, NHS, NHSL1, NIBAN1, NID1, NPNT,
NR4A2, NRP2, NTN1, NTNG1, NUP210, ODAD2, ONECUT2, P3H2, PALLD, PAPSS2, PAQR3, PBX3, PCDH10, PCDH17, PCLO, PDE4B, PDGFRA, PDZD2, PEG10, PID1, PLA2G7, PLCXD3, PLEKHH2, PNLIPRP3, PRDM8,
PREP, PRR15, PRRG4, PTGER4, PTGFR, PTGS2, PTHLH, PTPRZ1, RAPGEF5, RASGRP1, RASSF9, RELN, RGL1, RGL3, RGPD8, RGS17, RGS2, RIC8B, RIPK2, ROBO1, RP11-134E15.2, RP11-452D2.2, RPS6KA1, RPSAP52, SATB2,
SCN8A, SDK1, SELPLG, SEMA6A, SEMA6D, SERPINB2, SGK3, SGTB, SLAIN1, SLC1A1, SLC25A30, SLC25A45, SLC2A3, SLC4A4, SLC4A7, SLC9A7, SLITRK5, SMAD1, SPOCD1, SPOCK1, SPTB, STIM2, STON2, STOX1, SULF2,
SULT1E1, SYBU, SYNE1, TBC1D23, TCHHL1, TEX15, TFEB, TGM1, THSD1, TLL1, TMEM154, TMEM200A, TMTC3, TOX, TP53BP2, TRIB1, TRIM36, TSLP, TSPAN12, TTLL7, UNC13B, WDR19, ZC3HAV1, ZFHX3, ZNF711

Down-regulated or lower (250):
NPM1P37, SNAI2, ABAT, NKX3-1, RP11-215A21.2, DAB2, IGFL1, PLAAT3, ETS2, FAM174B, STARD13, SERPINA1, CXCL8, VIT, NKX1-2, RASL11A, EBPL, SLX1A, RAB20, P2RY6, RP11-74C1.2, LIFR, ATXN10, PGM2L1, KCNN4,
RP11-234B24.6, ANPEP, MTCP1, TCAF2, KRT81, PLPP3, RPL13AP7, RPL9P8, TRIM17, DYRK2, NEURL3, RASSF5, SLC38A3, NUDT3, SFRP1, PLK2, STEAP3, IL27RA, KRT16, TMPRSS2, SOX7, VNN1, AFAP1L2, RP11-104D3.2, MEAK7,
RIN2, MAMDC2, RNF222, ECHDC1, TLR1, DHRS4L2, MOK, CLMP, DYRK3, NNMT, RPSAP8, MTCL3, EIF4EP2, ZFP57, DNAH11, ABTB3, FGF1, PLAT, KCNS1, P2RY2, ST3GAL1, CLEC2B, AMPH, MPP2, RAPGEF3,
AZIN1, DEPP1, IFFO2, PLPPR5, WNT5B, ARHGEF19, VGLL1, ARHGAP40, CEP164P1, INHBB, DRAM1, CAV2, CPAMD8, PITPNC1, IL20RB, ELF3, ARNT2, AC016739.2, RRAD, HES1, AC007192.4, GLIPR2, HOXC13, RSL24D1, LURAP1L,
FUT8, SIK1, RIOX2, GH1, EZR, LHX1, ARHGEF6, RSPH1, KRT80, PDZK1, PSTPIP2, C1orf21, CAMK2N1, RASGRF1, LRATD1, HK2, KCNB2, CHST11, FABP5P7, BCAT1, KLF10, ISLR2, PLEKHF1, RP11-45M22.4, GPRC5B,
TES, WDR91, CEMIP, RGS10, SERPINE1, KIAA0408, TMEM192, HBB, GASK1B, ADAM12, YAF2, NINJ1, TMEM267, GCSH, SEC14L2, PTX3, PRPS1, NANOS1, ABHD17C, IRF2BP2, MYCL, UBD, CXCL2, NIFK, FHOD3,
TGM2, RPL5P9, RCOR2, CALHM6, MRPS6, ELL3, OPN3, NET1, C10orf55, PDLIM1, RP11-51O6.1, APLN, NUAK2, PITPNM2, DUSP10, TRIB2, GSDME, AK4, ANK1, RP11-500M8.7, ROR1, TIMP3, CAB39, LPAR1, CAPN2,
ZNF488, FAM110C, PDPN, RBP1, RP11-64K12.1, RP11-108M9.5, CCDC9B, NPM1P27, HTRA1, INHA, SNX18, FAM3C, IL1A, HRK, CD24, ECEL1P2, ACSM3, CYP1B1, GDE1, RP11-277P12.6, ITGBL1, TNFSF15, SMG1P2, PRKAG2, SH3PXD2A,
SIRPB2, MIR1915HG, SPARC, MIA2, HEG1, KLF7, RASD2, TRIM55, ADAM19, LITAF, RP11-61L23.2, TAFA3, TRABD2A, ALDH1A3, GNL3, ATOX1, RP11-673C5.1, VDR, TMEM86A, SOCS5, NFIA, RPS3AP26, RPS20P14, PAK6, ARRB1,
FIGN, NEK6, EPS8, CLMN, LCA5L, GJA5, LRATD2, C22orf23, S100A3, ANKRD24, CSGALNACT1, MARCKS, FXYD1, SORD2P, FGD3, RPSAP45, CARS1, CCK, FBXO32, USP3, RMND5A, CAV1, LHFPL2, CCL20, PLEKHA6
